Set: Zidovudine-1540 mg/kg in Corn Oil-Rat-Liver-3d
Species: Rattus norvegicus
Database: Enrichr library DrugMatrix
Set type: genes differentially expressed in rat or human cells and tissues after a compound
Resource: https://ntp.niehs.nih.gov/drugmatrix/

Up-regulated or higher (313):
Aadac Aadat Acaa1b Acads Acly Acox1 Acsl4 Acta2 Auh Agt Ahcy Akr1c3 Akr1d1 Alad Aldh6a1 Amfr Ankrd13c Anpep Aox1 Apoa1 Apoa2 Apoo Arf4 As3mt Atf3
Atp1b1 Atp5f1c Atp5f1d Atp5mf Atp5pb Atp5po Atp6ap2 Avpr1a Baat Bltp1 Bola3 Bri3 Bsg Btg2 C2 C5l1 Calm2 Cbs Cd14 Cdc50a Cfl1 Chchd3 Chpt1 Churc1 Cisd3
Cldn3 Clk4 Cmbl Cmc1 Cnot8 Cog2 Cope Cox18 Cox5a Cox7b Cpt2 Cstb Cth Ctsc Ctsh Ctsl Cxcl1 Cxcl12 Cyb5a Cycs Cyp2a2 Cyp2c11 Cyp2c22 Cyp2c6 Cyp3a18
Cyp3a23-3a1 Cyp51 Cyp7a1 Dcxr Dennd5a Depp1 Diaph1 Dio1 Dnajc15 Dpp4 Dpys Ebp Ece1 Eef2 Eif3h Eif4e Enc1 Enpep Enpp3 Eps8 Erlin1 Esd F10 Fah Fbp1
Fbxw5 Fetub Fmc1 Fos Fth1 Furin G6pc1 Gamt Gc Gchfr Gck Gjb1 Gk Glod5 Glul Glyatl2 Gmppa Gpr176 Grhpr Gspt1 Gstm1 Gsta3 Haao Hao2 Havcr1 Herpud1
HIAT1 Hmgcs1 Hnrnpm Hrg Hsd17b10 Hsd17b12 HSD3B Hsd3b7 Hspa8 Hspe1 Id1 Id2 Ifrd1 Ilk Ints13 Irak1 Itpa Jun Kank1 Kdelr2 Kgd4 Klf6 Klhl7 Lcat Lgalsl
LOC120101643 LOC679725 Loxl1 Lrp1 Luc7l2 Lypla1 Lypla2 Masp2 Mecr Mgat4b Mgst1 Mif Minpp1 Mpst Mrpl14 Mrpl16 Mrpl53 Mrps12 Mrps16 Mtss1 Mtx2 Ndufb11 Ndufb5 Ndufb8 Ndufs7
Nfe2l2 Nfib Ninj1 Nipsnap1 Nit2 Nlgn2 Nme1 Nme2 Nrbp2 Nudt4 Oaf Osbpl9 Osgin1 Otc Pacc1 Park7 Pbld1 Pef1 Pemt Pfkfb1 Pgcka1 Pgls Pgrmc1 Pitrm1 Plg
Pnrc1 Pnrc2 Pold4 Popdc2 Ppa1 Ppp1ca Ppp1cb Ppp1r3c Prdx1 Prdx2 Prdx4 Prodh1 Prpf39 Psmb3 Psmc1 Rack1 Rad23b Rarres2 Rbbp7 Rbis Rbp1 Rdh11 Rdh5 Rfc1 RGD1565157
Rnase4 Rnasek Rnf128 Rnf19a Rpap3 Rpl10 Rpl10a Rpl12 Rpl29 Rpl32 Rpl39 Rps10 Rps15 Rps20 Rps3a Rps6 Rps8 Rsrc2 Sar1b Sdc2 Selenbp1 Selenof Selenop Sephs2 Septin9
Serpina10 Serpina11 Serpina3m Serpina3n Serpind1 Sik1 Slc10a1 Slc19a2 Slc22a18 Slc27a2 Slc37a4 Slc39a4 Slc39a8 Smad5 Smtn Son Sorbs1 Spp2 Ssna1 Stard10 Stt3b Sult1a1 Tacr1 Tent2 Tgoln2
Timm13 Timm8a1 Tmed7 Tmed9 Tmem150a Tmem176a Tmem218 Tmem223 Tmem97 Tmpo Tpt1 Trpm7 Tsc22d3 Tspan12 Tspan31 Tst Tuba1b Txn1 Txnip Uba2 Ubl3 Ugdh Ugt2b15 Unc5a Uqcc2
Uqcrc2 Uqcrh Urod Usp33 Vdac2 Vegfa Vkorc1 Vtn Washc3 Wbp1l Zfp36 Zfp36l1

Down-regulated or lower (287):
Akr1c14, Slc25a25, Myd88, Cpn1, Adh1c, Idh3g, Ldhal1, Psmd4, Prelid1, Ephx1, Lman1, Adi1, Srd5a1, Marchf6, Iah1, Fmo5, Fabp7, Sc5d, Ccdc126, Cp, Asic3, Ostf1, Hsd17b2, Copz1, Pfdn1,
Ccl6, Wbp2, Ghdc, Cela1, Bcas2, Msmo1, Tfam, Pgap6, Khk, Ttc1, Bkgd, Emc2, Acat1, Tmed2, Echs1, Acadvl, Srrm2, Ddx1, Swi5, Agxt2, Bckdhb, Rpl23, Adora3, Pabir1, Apcs,
Gars1, Rab38, Psmd13, Nipsnap3a, Sparc, P4hb, Srsf5, Sec22b, Slc22a1, Grn, RT1-Da, Pck1, Serping1, Tars1, Serp1, Rps11, Tyrobp, Ptgr1, Sumo3, Exosc7, Rpsa, Hp, Dusp3, Secisbp2l, Mterf4,
Pecr, Asgr1, Hacd2, Sod2, Rps19, G0s2, Serf2, Peli1, Hspa5, Cd74, Snw1, Inhbe, Uso1, Kcna2, Pigr, Abcc2, C9h2orf69, Slpi, Psma4, C4bpa, Acadl, Samm50, Retsat, Cpb2, Smim14,
Copb2, Nme3, Nr1h3, Btf3, Slc16a1, Eef1b2, Cops9, Clec4f, Eif2s2, Prph, Mrps5, Atp6v0b, Jtb, Plac8, Tmem147, Tmem50a, Apoa5, Dapk1, Pole4, Hprt1, Rps17, Cyp2e1, Sars1, Decr1, Guk1,
Nsun2, Trir, Aldh3a2, Maob, Use1, Eci3, Pklr, Isca2, Ccs, Nsdhl, Txndc15, Abcb11, Tln2, Cisd1, Azgp1, Npc2, Etfb, Map2k5, Gda, Psmb7, Gnmt, Cdv3l1, Ces1e, Itih3, Kynu,
Pxmp2, Ubl4a, Mdh2, Hsd17b6, Katnbl1, Sdhb, Gsta2, Cd302, Mrps25, Acadm, Ccdc47, Sec11a, Helz2, Atp2b1, Nubp1, Hacl1, RGD1565889, Eif5, Coa5, Pmvk, Fgb, Rpl6, Ddc, Dmgdh, Rcbtb2,
Aifm1, Cavin3, Apoc1, Emc3, Tm4sf4, Psmb4, Alas2, Ddx6, Nrep, Banf1, Ap2m1, Nt5e, Scn4a, Ctss, Psma5, Psme2, Amacr, Cdc42, Atp5mc3, Mrps23, Mtch2, Perp, Hspb3, Coq9, Ttn,
Ephx2, Atp5mc2, Dnajc3, Sult1e1, Cdo1, Ca3, Npm1, Nptxr, Psmb10, Ntmt1, Sod1, Slc25a30, Lrpprc, Gstt3, Ndufa5, Pnp, Acaa2, Mst1, Med1, Trim27, Puf60, Ugp2, Psma2, Ube2b, Plrg1,
Usp18, Stac3, Acox2, C4bpb, Bzw1, Adra2b, Inmt, Fabp1, Cmpk1, Stat2, Pdia3, C13h1orf115, Etf1, Crot, LOC100910973, Pon1, C18h18orf32, Micos10, Tbca, Dus1l, Cd1d1, Dusp2, Rcl1, Nupr1, Mgat1,
Timm23, Cfi, Sec23b, Mrfap1, Acsl1, Stmp1, Rida, Mcee, Adtrp, Dlc1, Apoe, Nit1, Pdia4, Comt, Serpina3c, Pttg1ip, Pfdn5, RGD1564906, Adipor2, Pdcd2, Copa, Fh, Anp32a, Hmgn1, Serpina7,
Sigmar1, Rnf10, Dhrs1, CES5, Hmga2, Arap1, Fcna, Rab11a, Babam2, Rpp14, Hadh, Creg1
